Organism: Homo sapiens
Source: ChEA3 benchmark signatures
Content: genes that go down after a single transcription factor is knocked out, knocked down or overexpressed (GEO study)

Genes (422):
A2M, ACSL3, ACYP2, ADAMTS3, ADAT1, ADCY7, ADGRG6, ADRA2A, AGA, AGAP1, ALDH3A2, ALDH6A1, ANGPT1, ANKRD11, ANKRD13C-DT, ANKRD46, ANO3, ANOS1, AOX1, ARHGAP44, ASAP1, ASB8, ATM, ATP2B4, ATP6V1A,
ATP9A, BBOF1, BBX, BET1, BMP2, BST2, BTN3A3, C1RL, C1S, C3, CA2, CAMK1D, CASP8AP2, CCL2, CCN3, CCNE1, CCNE2, CCNG2, CD46, CD82, CD83, CDH11, CDH6, CENPI, CEP350,
CETN2, CFH, CFHR1, CGA, CHEK1, CHM, CKAP4, CLIP1, CNTLN, COL15A1, COL3A1, COL4A4, CPM, CPS1, CRIP2, CRLF1, CRYAB, CSRP2, CYBRD1, CYFIP2, CYP11B2, CYP1B1, CYP24A1, DAB2, DCAF17,
DCN, DCTN4, DDX60, DENND1B, DENND4C, DENND5B, DEPTOR, DNA2, DNAJB1, DNAJB14, DNAJB6, DNM3, DOCK1, DPAGT1, DSC2, DZIP3, EDEM3, EDIL3, EFHC1, EIF2AK2, ENDOD1, ENO3, ENSA, EOGT, EPB41L4A,
EPHA5, EPHA7, ERLIN1, ESF1, ETNPPL, FADS2, FAF2, FAM20B, FAM8A1, FBLN5, FBXL4, FGF12, FNIP1, FOXO4, FYN, FZD1, FZD7, GCHFR, GFPT2, GINS4, GLCE, GLG1, GLP2R, GLRX, GLT8D2,
GLUL, GMCL1, GNAL, GNE, GNL3LP1, GPD2, GPM6A, GPM6B, GPR37, GSTA4, GTF2I, GTPBP8, H2BC21, H3C10, HDAC4, HELLS, HOXC6, HPGD, HSF1, HSP90AA1, HSPA1B, HSPA4L, HSPBAP1, HSPH1, ID1,
ID2, ID2B, ID3, IFI44L, IFITM1, IL11RA, IL1R1, IL6ST, IMPA2, INSIG1, IQGAP2, IRX5, ITFG1, ITPR1, KCNK3, KCTD12, KCTD20, KIF18A, KITLG, KLF13, KLHL4, KLRC1, KLRC3, KMT5B, KPNA6,
LAMA3, LAMP3, LANCL1, LDLRAD4, LGR5, LIFR, LMAN1, LMAN2L, LNPEP, LPIN1, LPL, LRCH3, LXN, MACROD1, MAN1A1, MAN2A1, MANEA, MAOB, MAP3K8, MBNL2, MBTPS2, MCCC1, MCM3AP-AS1, MCM9, MED18,
MEF2C, MEOX1, MFHAS1, MFSD6, MGMT, MOAP1, MORC4, MRPS10, MSRB2, MSX1, MTMR9, MTUS1, MTUS2, MYH10, MYLIP, MYO5C, NAA15, NBPF20, NCOA3, NEBL, NECAP1, NELL2, NINJ2, NKTR, NPTX1,
NR1D2, NRIP3, NXPE3, OAS1, OPA3, OSBPL1A, OSMR, OXR1, PALMD, PAPPA, PARP1, PC, PCBD1, PCDHA1, PCNX4, PCSK1, PCYOX1, PCYOX1L, PDE1A, PDE4B, PDE8B, PDGFD, PDGFRL, PDK4, PDZD2,
PELI2, PERP, PIEZO2, PIGF, PIGN, PIK3R3, PITPNC1, PJA2, PLA2G4A, PLAC8, PLAGL1, PLAT, PLCL1, PLEKHA1, PLEKHA2, PLPP3, PLSCR4, POGLUT1, PPARGC1A, PPP2R1B, PREPL, PRKAA2, PRKAB2, PRKCB, PROS1,
PRUNE2, PSD3, PTER, PTGS2, RAB26, RAB38, RABAC1, RARRES1, RASA2, RB1, RBL1, RBM41, RBPJ, RETREG1, RGCC, RGL1, RHOBTB1, RIMS1, RNF144A, RNF19A, RNFT1, ROR2, RPAP2, RPGRIP1L, RPS6KA5,
RSRC1, RSRP1, S100A3, SASH1, SAXO6, SC5D, SCAF11, SCAI, SCAMP1, SCRN3, SCYL2, SDC4, SEL1L, SEL1L3, SELENBP1, SELENOW, SERPINI1, SETBP1, SETD6, SGCB, SH3BP5, SH3GL2, SIK3, SLC10A3, SLC11A2,
SLC16A7, SLC17A5, SLC1A1, SLC25A40, SLC26A2, SLC38A6, SLC47A1, SLC5A3, SLCO4A1, SLPI, SMAD5, SMCO4, SMG1, SMIM8, SMPDL3A, SNAP25, SNCAIP, SORBS2, SORL1, SP1, SPA17, SPAG16, SPATA7, SPHAR, SPIN1,
SPTSSA, SRPX, ST3GAL1, STK32B, STXBP1, SV2B, SYBU, SYNJ2BP, TACC1, TBC1D19, TCFL5, TENT5A, TFPI2, TGFBR3, TIMM9, TMEM106B, TMEM230, TMEM260, TMEM43, TMEM47, TMOD1, TMSB15A, TMT1A, TNFAIP3, TNFRSF11B,
TOP1, TOP2A, TRAPPC13, TRIM22, TRIM23, TRIM52, TRMT2B, TSHZ2, TSPYL4, TTBK2, TTC3, TTLL7, TUBA1A, TUBB6, TWF1, TWSG1, UBE2W, UBFD1, UBXN4, UBXN7, UGT8, UNKL, VAV3, VGLL4, WASHC4,
WDR18, WDR5B, WFDC1, WIPF1, WIPI1, WWC2, ZBED8, ZBTB10, ZBTB43, ZCCHC2, ZKSCAN1, ZKSCAN8, ZMAT3, ZNF148, ZNF264, ZNF268, ZNF271P, ZNF281, ZNF423, ZNF573, ZNF780A, ZSCAN31

Experiment: HSF1 KD HUMAN GSE3697 CREEDSID GENE 781 DOWN
